CPC006 VCAP 6H-tg101348-11.1
Homo sapiens, Enrichr library LINCS L1000 Chem Pert

Set type: genes differentially expressed after treatment with a drug or compound
Resource: https://clue.io/

Up-regulated or higher (232):
AASS, ABCD3, ABI2, ACAA2, ACAD8, ACO2, ADAM17, ADH5, AGGF1, AHCYL2, AKAP8L, AKR1C2, ALAS1, AMDHD2, ANGEL2, ANK1, ANKRA2, ANO2, AOX1, APBB2, APLNR, APLP1, APMAP, APOE, APOF,
APPBP2, ARF3, ARHGAP11A, ARHGAP19, ARHGAP22, ARHGAP28, ARID1A, ASGR2, ASH1L, ATAD2, ATP6V0A2, AURKA, AURKB, AVL9, BAX, BCL7C, BEST2, BFSP2, BHMT2, C11orf71, C1orf116, C1QA, C1QB, C2CD2L, CA12,
CACNA1D, CALCRL, CAPN10, CAPN9, CCDC59, CCKBR, CCND2, CCR9, CCT6A, CDC14A, CDC14B, CDC40, CEP104, CEP68, CFH, CHD5, CHMP6, CHRDL1, CIZ1, CLTA, CLU, COL1A1, COPS7B, COPS8, COPZ2,
CRCT1, CRH, CRISP1, CTSB, CUL4A, CXCL11, CYP2C9, DCHS2, DCLK1, DDR2, DDX52, DENND5B, DHRS12, DICER1, DLG4, DMTN, DNAH6, DNMT3L, DPM2, DPM3, DST, DYRK2, DYSF, EGFR, EI24,
EIF1AY, EIF2D, EIF4EBP2, ELF5, ELK1, ENPP1, ENSA, EPS8L1, EZH1, FAH, FAM149B1, FERMT2, FGF8, FLNA, FOXC2, FYN, GABRG2, GCFC2, GHR, GLI2, GNA11, GNAI3, GNAQ, GOLGB1, GP6,
GPR31, GSC2, GTF2H3, GYPA, H2BC4, HES1, HIGD1B, HIGD2A, HK1, HLA-DMA, HLA-DRA, HMOX2, HNF4G, HSPA1L, HSPH1, HTR5A, IFNGR1, IGHM, IKBKE, INKA2, ITCH, ITIH3, ITPR1, JAM2, JMJD7,
KCNJ5, KCNK1, KIF15, LAMA3, LAP3, LIG3, LINC01565, MAP3K4, MIA2, MRM1, MSX1, MTF2, MTHFD2, NABP1, NEU2, NFIB, NFKBIA, NOTCH1, NPHP4, NPTN, NRF1, NRG1, ODR4, OSGIN1, OSM,
P4HA2, P4HTM, PAGR1, PATJ, PDE4A, PHGDH, PIK3R4, PKP3, PLPBP, PLXDC1, PMM2, PNP, PPBP, PRCP, PRDX3, PRG4, PRKCQ, PRX, PSMA2, PSMA7, PTPN21, PYY, RAB3GAP2, RAD50, RASA1,
RASL12, RFPL2, RRP1B, RSU1, SLC38A7, SMYD3, SORBS3, SPAG7, SQSTM1, STUM, SZRD1, TADA3, TAF1A, TAF4, TAX1BP1, TCP10L3, TCP11L1, TEAD3, THAP12, TLCD3A, USP1, VCAM1, WASHC3, WSB1, XK,
ZNF586, ZNF783, ZNF821, ZNF862, ZNF91, ZNHIT2, ZNHIT6

Down-regulated or lower (199):
RBM6, CALY, DIMT1, CLEC2B, AURKA, AKT3, ABCE1, ITGB5, CDV3, BABAM2, REEP5, FANCI, ALX3, LPGAT1, SESN1, MAP1LC3B, EYA2, NRAS, RPAP1, UBE3C, GATA3, PUM2, FKBP4, DOC2B, EIF3G,
HSP90AB1, ARMH3, HES1, GNPDA1, GART, ALDH6A1, CD82, PKIG, ARF1, CENPM, GUF1, CASP1, PDE4DIP, NUP133, NUP210, CHRD, CDC42, JADE2, ARHGAP33, BGN, COMT, LIPA, ACOT7, GAA, BAZ2A,
BNIP3L, AP2S1, RAD51C, HNRNPH2, NOS2, NPR2, VPS72, BMAL1, DHX29, PCM1, NRP1, FBLN5, BCLAF1, FBXO11, ACSBG1, TG, FASTKD2, APRT, STXBP1, CASP3, DDR1, ATP2A3, PPP1R17, CISD1, AMMECR1,
CDC42EP4, DMAC2L, AMIGO2, CBX8, HRC, CCNF, FOLR1, APOBEC3G, CABIN1, ALDOA, CDC42EP2, TACC2, GAR1, EEF1G, GRM4, BEX4, HS3ST1, EXTL3, DSP, EIF5A, ASPN, APOC2, IL17RC, NAV2, CLCA1,
ARHGAP32, APEH, CHD3, ELAVL2, GPR161, CLIC3, CREB1, CHRNA4, AZI2, CLEC7A, CCL5, TOP2A, DDX31, IFI44L, SMNDC1, STC1, EDA, FBN1, CDK13, ARL4A, USP14, CTNND1, AP3D1, ALDH9A1, DPP6,
SNTB2, ASMT, CYP2A7P1, MYO1F, SHB, CNOT8, COPB2, B3GALT1, BBIP1, COX5B, METTL4, MRPL19, TMEM267, AOX1, CROCC, ACSL5, IDE, AGFG2, P2RY13, CNDP2, AKR1C1, CNOT3, CAD, ARL3, ZNF451,
HBB, EIF3M, CREB3L1, AKT1, CALM1, ACTL7A, BNC2, NOC2L, EPO, GGA1, MOG, CDK5RAP3, MACF1, AKAP13, HRH3, NIPSNAP2, CLEC1B, LOC100170939, CD74, CENPS, KCNJ13, HFE, ARAP2, ASF1B, GABRE,
NPR3, NMT1, DGKA, ATP5MG, FHL2, IL21R, BPHL, ARHGAP25, RFX5, MTCL1, ELK4, DUSP3, HAUS5, TRAPPC6A, ABHD2, GABRQ, DLX2, CDKN2D, ACHE, ALDH3B1, COL4A6, KCND3, FBXO9, KARS1
